Set: CPC010 PC3 24H-BRD-K41845021-10.0
Species: Homo sapiens
Database: Enrichr library LINCS L1000 Chem Pert
Set type: genes differentially expressed after treatment with a drug or compound
Resource: https://clue.io/

Up-regulated or higher (31):
- CEP76 (centrosomal protein 76)
- CCR1 (C-C motif chemokine receptor 1)
- DPT (dermatopontin)
- ACKR4 (atypical chemokine receptor 4)
- CNOT3 (CCR4-NOT transcription complex subunit 3)
- IGFBP1 (insulin like growth factor binding protein 1)
- KDM4B (lysine demethylase 4B)
- DHX38 (DEAH-box helicase 38)
- DPYSL4 (dihydropyrimidinase like 4)
- SRCAP (Snf2 related CREBBP activator protein)
- APBA1 (amyloid beta precursor protein binding family A member 1)
- WFDC8 (WAP four-disulfide core domain 8)
- APOC4 (apolipoprotein C4)
- ARIH1 (ariadne RBR E3 ubiquitin protein ligase 1)
- HIP1R (huntingtin interacting protein 1 related)
- PPFIBP2 (PPFIB scaffold protein 2)
- NAV2 (neuron navigator 2)
- PPFIBP1 (PPFIB scaffold protein 1)
- KCND2 (potassium voltage-gated channel subfamily D member 2)
- L1CAM (L1 cell adhesion molecule)
- EPOR (erythropoietin receptor)
- PPIA (peptidylprolyl isomerase A)
- DMWD (DM1 locus, WD repeat containing)
- GRM4 (glutamate metabotropic receptor 4)
- COX7B (cytochrome c oxidase subunit 7B)
- ASGR2 (asialoglycoprotein receptor 2)
- ADAMTS8 (ADAM metallopeptidase with thrombospondin type 1 motif 8)
- ACTG1 (actin gamma 1)
- PAX8 (paired box 8)
- ASAP2 (ArfGAP with SH3 domain, ankyrin repeat and PH domain 2)
- HUNK (hormonally up-regulated Neu-associated kinase)

Down-regulated or lower (17):
- ACAD8 (acyl-CoA dehydrogenase family member 8)
- AMPH (amphiphysin)
- C2 (complement C2)
- CD320 (CD320 molecule)
- EED (embryonic ectoderm development)
- EHMT1 (euchromatic histone lysine methyltransferase 1)
- GAPDH (glyceraldehyde-3-phosphate dehydrogenase)
- GPRASP3 (G protein-coupled receptor associated sorting protein family member 3)
- GRN (granulin precursor)
- HADHA (hydroxyacyl-CoA dehydrogenase trifunctional multienzyme complex subunit alpha)
- HGD (homogentisate 1,2-dioxygenase)
- HLTF (helicase like transcription factor)
- LHX1 (LIM homeobox 1)
- OXCT1 (3-oxoacid CoA-transferase 1)
- PRPF18 (pre-mRNA processing factor 18)
- RNMT (RNA guanine-7 methyltransferase)
- TMEM258 (transmembrane protein 258)
